Organism: Homo sapiens
Source: Harmonizome dataset CM4AI KOLF21J CRISPRi Gene Perturbation Atlas
Set type: gene perturbation
Association: gene-gene perturbation associations by differential expression of gene A following perturbation of gene B
Measurement: gene expression by RNA-seq

Increased expression (199):
PCDHGB4, SHISA3, SIM2, MROH2B, ATOH7, MYBPHL, PTGFR, S100B, VTCN1, FUT3, C2orf66, CLDN5, SKOR2, HNF4A, NLRC3, CRYBA1, KRTAP13-4, NR4A3, SLC39A12, MAGEC3, DCT, FAM81B, IRAG2, AGAP2, PDYN,
SLC34A1, GJB4, SKOR1, TCHH, TRIM15, C2orf78, DNASE1L2, ASGR2, PCDHB8, ZNF556, DPEP2, HBA1, C1GALT1C1L, TMEM143, CRH, GNRHR, SPNS2, LDHC, MUC22, TMEM72, MS4A14, BFSP2, MYOM3, TNFSF10, COL8A2,
UMODL1, PAX8, BTK, LITAFD, GBP2, TMEM40, MYEOV, LOC124901872, OR51M1, UGT2B4, CNGA3, CSF3, GBP4, DERPC, RAB6D, WASL-DT, OOSP4B, ZNF593OS, GREP1, H4C12, H2BW2, CBY2, MYOCOS, HNF1A, FAM131C,
SLC35D3, GGTLC2, PDILT, LILRA6, CARD16, FGD2, SLC26A9, XAF1, DMP1, ARL5C, PTGDR2, SASH3, MS4A13, CCR3, IFNL3, TACSTD2, CATSPER3, ANXA13, THPO, ZNF208, CFI, FOXE3, DRD5, TRIM55, PLET1,
WFDC9, GOLGA6B, CYSLTR1, CRYBB2, DPRX, BTNL3, KLHL6, FATE1, SYNE3, TNF, GP5, MYF6, AGXT2, LMOD2, VWA7, LY6G6C, GOLGA8O, CLEC18B, HPGDS, KCNA2, MYH7B, SH2D1B, SLC38A3, FCRLB, ARL13A,
LY96, KCNV1, PTPN20, UTS2B, ASTL, TEKT2, LRRC46, KCNC2, MSTN, FITM1, MMP13, AQP1, TMEM156, ACY3, ABCD2, ARSH, IL10RA, LRRC38, PADI6, LRRC31, C10orf90, NKPD1, IL17B, GRIFIN, STOML3,
ANKRD62, OR51I2, MAGEB17, BPIFA3, ALOX5AP, USP17L7, GGH, TINAGL1, KCNK2, SCYL2, RNFT1, LYSMD2, ARHGAP27, PER1, H4C13, ZNF695, IMP4, USP26, MIDEAS, EFCAB7, EGFR, AMDHD1, MEIS3, RNF39, WT1,
SLC22A1, PHF2, ARFGAP2, ELP2, C15orf61, ZNF205, CTSD, TOP1, RHBDF2, MYADM, CACNB3, RELCH, CIAO2B, H3C7, SLC49A3, CBX4, POU5F2, ADPRHL1, PRRG3, USP18, WDR54, ZFP69B, SMG9, IBTK

Decreased expression (107):
- PLD6 (phospholipase D family member 6)
- TNFAIP6 (TNF alpha induced protein 6)
- SLC25A34 (solute carrier family 25 member 34)
- SIM1 (SIM bHLH transcription factor 1)
- TMEM179 (transmembrane protein 179)
- LRRTM2 (leucine rich repeat transmembrane neuronal 2)
- C8orf48 (chromosome 8 open reading frame 48)
- HMGCLL1 (3-hydroxy-3-methylglutaryl-CoA lyase like 1)
- DAND5 (DAN domain BMP antagonist family member 5)
- TPBGL (trophoblast glycoprotein like)
- FAM240C (family with sequence similarity 240 member C)
- HSPB2 (heat shock protein family B (small) member 2)
- TMEM177 (transmembrane protein 177)
- FETUB (fetuin B)
- SERPINA10 (serpin family A member 10)
- GAD1 (glutamate decarboxylase 1)
- SPAG6 (sperm associated antigen 6)
- DIO1 (iodothyronine deiodinase 1)
- TLDC2 (TBC/LysM-associated domain containing 2)
- GTPBP1 (GTP binding protein 1)
- C9orf152 (chromosome 9 open reading frame 152)
- FXYD2 (FXYD domain containing ion transport regulator 2)
- LKAAEAR1 (LKAAEAR motif containing 1)
- ZMYND10 (zinc finger MYND-type containing 10)
- LRRC32 (leucine rich repeat containing 32)
- PROX1 (prospero homeobox 1)
- DUSP8 (dual specificity phosphatase 8)
- LIME1 (Lck interacting transmembrane adaptor 1)
- P2RX2 (purinergic receptor P2X 2)
- SIAH3 (siah E3 ubiquitin protein ligase family member 3)
- RIPPLY2 (ripply transcriptional repressor 2)
- CD177 (CD177 molecule)
- TTLL13 (tubulin tyrosine ligase like 13)
- AJM1 (apical junction component 1 homolog)
- ACE2 (angiotensin converting enzyme 2)
- HPX (hemopexin)
- S100A14 (S100 calcium binding protein A14)
- CLIC2 (CLIC family member 2)
- ART3 (ADP-ribosyltransferase 3 (inactive))
- DUSP2 (dual specificity phosphatase 2)
- APOBEC2 (apolipoprotein B mRNA editing enzyme catalytic subunit 2)
- CAMK2N2 (calcium/calmodulin dependent protein kinase II inhibitor 2)
- SMAD2 (SMAD family member 2)
- ZNF319 (zinc finger protein 319)
- C11orf52 (chromosome 11 open reading frame 52)
- KIRREL2 (kirre like nephrin family adhesion molecule 2)
- HTR1A (5-hydroxytryptamine receptor 1A)
- C7orf25 (chromosome 7 open reading frame 25)
- AGPAT1 (1-acylglycerol-3-phosphate O-acyltransferase 1)
- TMED8 (transmembrane p24 trafficking protein family member 8)
- SLCO4A1 (solute carrier organic anion transporter family member 4A1)
- ABCC10 (ATP binding cassette subfamily C member 10)
- SEC62 (SEC62 preprotein translocation factor)
- YWHAB (tyrosine 3-monooxygenase/tryptophan 5-monooxygenase activation protein beta)
- DNAH11 (dynein axonemal heavy chain 11)
- ACTA1 (actin alpha 1, skeletal muscle)
- ZFP28 (ZFP28 zinc finger protein)
- WNT4 (Wnt family member 4)
- FCRL5 (Fc receptor like 5)
- ADCK5 (aarF domain containing kinase 5)
- HTR7 (5-hydroxytryptamine receptor 7)
- DPP3 (dipeptidyl peptidase 3)
- KIAA1143 (KIAA1143)
- DBNDD2 (dysbindin domain containing 2)
- MICU2 (mitochondrial calcium uptake 2)
- HMGA2 (high mobility group AT-hook 2)
- RNF13 (ring finger protein 13)
- NOB1 (NIN1 (RPN12) binding protein 1 homolog)
- LYRM4 (LYR motif containing 4)
- SLC12A7 (solute carrier family 12 member 7)
- RASGRF1 (Ras protein specific guanine nucleotide releasing factor 1)
- MMP19 (matrix metallopeptidase 19)
- LRRTM3 (leucine rich repeat transmembrane neuronal 3)
- C11orf86 (chromosome 11 open reading frame 86)
- VN1R1 (vomeronasal 1 receptor 1)
- CFAP43 (cilia and flagella associated protein 43)
- SCIMP (SLP adaptor and CSK interacting membrane protein)
- TRPV2 (transient receptor potential cation channel subfamily V member 2)
- CSF1 (colony stimulating factor 1)
- SCN7A (sodium voltage-gated channel alpha subunit 7)
- C2CD4D (C2 calcium dependent domain containing 4D)
- TSKU (tsukushi, small leucine rich proteoglycan)
- ZNF740 (zinc finger protein 740)
- MASTL (microtubule associated serine/threonine kinase like)
- GTF2A1 (general transcription factor IIA subunit 1)
- SFMBT2 (Scm like with four mbt domains 2)
- NXN (nucleoredoxin)
- ATP6V1C2 (ATPase H+ transporting V1 subunit C2)
- SAR1A (secretion associated Ras related GTPase 1A)
- DEPDC4 (DEP domain containing 4)
- JAG2 (jagged canonical Notch ligand 2)
- IARS2 (isoleucyl-tRNA synthetase 2, mitochondrial)
- GPD2 (glycerol-3-phosphate dehydrogenase 2)
- CAMTA2 (calmodulin binding transcription activator 2)
- RPL27A (ribosomal protein L27a)
- DPY19L1 (dpy-19 like C-mannosyltransferase 1)
- TAF13 (TATA-box binding protein associated factor 13)
- ZNF510 (zinc finger protein 510)
- NBPF15 (NBPF member 15)
- FLOT1 (flotillin 1)
- ARMH4 (armadillo like helical domain containing 4)
- APOBEC3F (apolipoprotein B mRNA editing enzyme catalytic subunit 3F)
- PDE1C (phosphodiesterase 1C)
- SIPA1L2 (signal induced proliferation associated 1 like 2)
- JUP (junction plakoglobin)
- LOC728743 (zinc finger domain-containing protein LOC728743)
- FASTK (Fas activated serine/threonine kinase)

Gene set: TM6SF2
